# clindamycin-7172

Organism: Homo sapiens
Source: Harmonizome dataset CMAP Signatures of Differentially Expressed Genes for Small Molecules
Set type: small molecule perturbation
Association: gene-small molecule associations by differential expression of gene following small molecule perturbation
Measurement: gene expression by microarray

Increased expression (100):
- POLL (DNA polymerase lambda)
- CARD8 (caspase recruitment domain family member 8)
- CCR7 (C-C motif chemokine receptor 7)
- HLA-DPA1 (major histocompatibility complex, class II, DP alpha 1)
- PHLDB1 (pleckstrin homology like domain family B member 1)
- RRP12 (ribosomal RNA processing 12 homolog)
- MANEA (mannosidase endo-alpha)
- MBD3 (methyl-CpG binding domain protein 3)
- CEACAM5 (CEA cell adhesion molecule 5)
- LOC257152
- MERTK (MER proto-oncogene, tyrosine kinase)
- CYP2W1 (cytochrome P450 family 2 subfamily W member 1)
- CD44 (CD44 molecule (IN blood group))
- TRIM10 (tripartite motif containing 10)
- SNRK (SNF related kinase)
- ARHGDIB (Rho GDP dissociation inhibitor beta)
- RPS6KA5 (ribosomal protein S6 kinase A5)
- NNAT (neuronatin)
- BCL2L11 (BCL2 like 11)
- PQBP1 (polyglutamine binding protein 1)
- MPPE1 (metallophosphoesterase 1)
- CLN6 (CLN6 transmembrane ER protein)
- CD6 (CD6 molecule)
- UBOX5 (U-box domain containing 5)
- BAG4 (BAG cochaperone 4)
- CBL (Cbl proto-oncogene)
- CACFD1 (calcium channel flower domain containing 1)
- AQP3 (aquaporin 3 (Gill blood group))
- DFFB (DNA fragmentation factor subunit beta)
- EDRF1 (erythroid differentiation regulatory factor 1)
- FLT3LG (fms related receptor tyrosine kinase 3 ligand)
- MAPK11 (mitogen-activated protein kinase 11)
- HNF4A (hepatocyte nuclear factor 4 alpha)
- GLRX (glutaredoxin)
- RCN1 (reticulocalbin 1)
- GBP1 (guanylate binding protein 1)
- RGS12 (regulator of G protein signaling 12)
- IL1RN (interleukin 1 receptor antagonist)
- SENP5 (SUMO specific peptidase 5)
- SUV39H2 (SUV39H2 histone lysine methyltransferase)
- CPNE7 (copine 7)
- RIN2 (Ras and Rab interactor 2)
- ABCC4 (ATP binding cassette subfamily C member 4 (PEL blood group))
- THRA (thyroid hormone receptor alpha)
- GRB10 (growth factor receptor bound protein 10)
- ARAP2 (ArfGAP with RhoGAP domain, ankyrin repeat and PH domain 2)
- CADM3 (cell adhesion molecule 3)
- RPL7 (ribosomal protein L7)
- APOC1 (apolipoprotein C1)
- RNF19A (ring finger protein 19A, RBR E3 ubiquitin protein ligase)
- PMAIP1 (phorbol-12-myristate-13-acetate-induced protein 1)
- PDE4A (phosphodiesterase 4A)
- LEFTY2 (left-right determination factor 2)
- LONRF3 (LON peptidase N-terminal domain and ring finger 3)
- CCDC134 (coiled-coil domain containing 134)
- TAF1 (TATA-box binding protein associated factor 1)
- SPRR1A (small proline rich protein 1A)
- SGSM3 (small G protein signaling modulator 3)
- MEF2D (myocyte enhancer factor 2D)
- SKIL (SKI like proto-oncogene)
- DBN1 (drebrin 1)
- DCTN1 (dynactin subunit 1)
- TGFB2 (transforming growth factor beta 2)
- CACNB1 (calcium voltage-gated channel auxiliary subunit beta 1)
- PASK (PAS domain containing serine/threonine kinase)
- TAS2R1 (taste 2 receptor member 1)
- CRELD1 (CRELD disulfide isomerase 1)
- IBA57 (iron-sulfur cluster assembly factor IBA57)
- NR3C1 (nuclear receptor subfamily 3 group C member 1)
- CEACAM6 (CEA cell adhesion molecule 6)
- IGHMBP2 (immunoglobulin mu DNA binding protein 2)
- QKI (QKI, KH domain containing RNA binding)
- SCARB1 (scavenger receptor class B member 1)
- DPYSL4 (dihydropyrimidinase like 4)
- MIIP (migration and invasion inhibitory protein)
- SRI (sorcin)
- CFLAR (CASP8 and FADD like apoptosis regulator)
- ZKSCAN3 (zinc finger with KRAB and SCAN domains 3)
- MBNL2 (muscleblind like splicing regulator 2)
- FANCE (FA complementation group E)
- RTEL1 (regulator of telomere elongation helicase 1)
- GSTT4 (glutathione S-transferase theta 4)
- ARHGAP35 (Rho GTPase activating protein 35)
- HFE (homeostatic iron regulator)
- DNAJB12 (DnaJ heat shock protein family (Hsp40) member B12)
- CXCR4 (C-X-C motif chemokine receptor 4)
- LY6G6C (lymphocyte antigen 6 family member G6C)
- DENND4A (DENN domain containing 4A)
- TLE2 (TLE family member 2, transcriptional corepressor)
- CST6 (cystatin E/M)
- TSGA10 (testis specific 10)
- CASP3 (caspase 3)
- KCNQ1 (potassium voltage-gated channel subfamily Q member 1)
- CRYGD (crystallin gamma D)
- H4C6 (H4 clustered histone 6)
- WDR62 (WD repeat domain 62)
- SND1-IT1 (SND1 intronic transcript 1)
- VWA5A (von Willebrand factor A domain containing 5A)
- CASP2 (caspase 2)
- PACS1 (phosphofurin acidic cluster sorting protein 1)

Decreased expression (99):
ABCB7, ABHD14A, ABHD4, AGBL5, AMBRA1, ANKZF1, ATP13A2, BAHD1, BAK1, BMAL2, CCDC88C, CDIPT, CEBPA, COPS7B, CTSK, CYP26A1, CYP2J2, DSPP, DVL1, DYNC2I1, EEF1AKMT3, FAAP100, FBXL6, FBXW7, FLVCR2,
FZD2, FZD4, GLCE, GNA12, GOLGA8B, GPATCH3, GPRC5C, GUCY1B2, LAMB1, LOXL1, LYL1, MAN2B1, MAP1S, MAP3K20, MAST3, MMP9, MRM1, MUM1, NAB2, NECAB3, NUP62CL, NUS1P3, PARP16, PCDHB3, PCYT2,
PDZRN3, PIN1, PLD2, PLD3, PNPLA6, PRKX, RAB3IL1, RAB4B, RAB5B, RAB8B, RHPN1-AS1, RNF25, RNF31, RNF41, RPL23AP7, RTL8A, SCN1B, SETMAR, SIK1, SKIC2, SLC12A8, SLC16A2, SLC25A23, SLC26A6, SOX3,
SPATA7, STK25, TESK1, TIMM22, TLR5, TMC5, TP53BP1, TRABD, TRAF2, TRAIP, TRIM25, TRIM52, TSPAN14, TUBA3C, URGCP, VGF, WDR19, YJU2, ZBTB48, ZBTB6, ZFP36, ZNF354A, ZNF408, ZNF768
